# MGS245 C2c12 myotube d6 diff v d3 diff GSE4330

Organism: Homo sapiens
Source: Enrichr library SysMyo Muscle Gene Sets
Set type: genes differentially expressed in disease samples or models against controls
Resource: http://sys-myo.rhcloud.com/

Up-regulated or higher (300):
1110008P14RIK, 1810021B22RIK, 2810417H13RIK, 3110079O15RIK, AADAT, ABCC6, ADAM3A, ADM, AI607873, AK4, ALDH1A2, ALKBH5, ANGPT1, APCS, APOBEC1, APOE, AREG, ARHGAP5, ARHGEF25, ARL5A, ART3, ATXN7L3, AU020206, AU021092, B3GALT2,
BATF, BC053393, BNIP3, BPIFA2, C86187, CASP4, CCNG1, CCNG2, CCT8, CD14, CD180, CD1D1, CD24, CD53, CD59B, CEACAM11, CEBPD, CENPC, CENPE, CFB, CHCHD10, CHEK1, CHORDC1, CKMT2, CLCA3P,
CMBL, COL5A2, COL6A3, COP1, CP, CRY2, CRYAB, CSF2RB, CTRB1, CTSG, DCC, DCN, DDIT4, DLX1, DMAP1, DNAJA1, DNAJB1, DNAJB4, DNAJC9, DNASE1L2, DNTTIP2, DPPA2, DPPA4, DSP, EID1,
ELL2, ELOVL2, ENAH, ENO2, ENPP2, ENTPD7, ERBB4, ESD, ESR2, ETAA1, ETFBKMT, F13B, FABP5, FEM1B, FES, FIGNL1, FLT3LG, FOXF1, FRMD5, FUT2, FV1, FXYD1, GABRA2, GALNT3, GAPDHS,
GBE1, GCH1, GCLM, GDAP1, GGCT, GJA1, GM4788, GMNN, GNA14, GNA15, GNG11, GNG3, GNPTAB, GP5, GPR137B, GPR143, GPX1, GPX3, GREM1, GYK, H1-2, H1-5, H2-AA, H2-BL, H2-DMB1,
H2BC1, H2BC4, H3C7, HAL, HAS2, HAUS3, HCN1, HELLS, HEMT1, HGD, HIPK3, HMOX1, HOXD4, HSD11B1, HSD3B1, HSPA1A, HSPA1B, HSPH1, IBSP, IER3, IFI202B, IFNA2, IFRD1, IGF2BP1, IGFBP4,
IGFBP7, IGHV3-6, IGKV6-15, IL11, IL13RA2, INHBB, ITIH2, ITLN1, KCNA1, KCNU1, KITLG, KLK1B8, KLRA1P, KPNA4, KRT27, KRT36, KRTAP6-2, LAMA2, LARP7, LEPR, LGALS2, LIN9, LMNB1, LRRC8C, MARK1,
MB, MBD4, MCAM, MCM3, MCM4, MCM5, MEP1A, MFAP4, MFAP5, MIX23, MOCS1, MPTX2, MT2A, MTCH2, MTM1, MUCL1, MYC, MYH6, MYL10, NAMPT, NDRG1, NDRG2, NFIA, NOCT, NR1D2,
NT5E, OLFR1507, OLFR29-PS1, OPRPN, OTC, P4HA2, PABPC1, PACRG, PAX2, PCBD1, PDK1, PECAM1, PEG10, PFN2, PGM2, PHLDA2, PITX1, PLA2G4A, PLA2G7, PLBD1, PNRC1, POSTN, POU5F1, PRAF2, PRDX5,
PRDX6, PRL4A1, PROX1, PSMB9, PTGER4, PTGFR, PTGS2, PTPN22, RARRES2, RASGRF2, RECQL, REEP6, REG3A, RFX1, RHAG, RN18S, RNF112, ROM1, RPRM, S1PR1, SAAL1, SEMA3E, SERPINA1B, SERPINB1A, SERPINB2,
SERPINB6C, SERPINB9, SERPINE1, SERPINI1, SGCD, SH3BGR, SKA2, SLC2A1, SNHG1, SNIP1, SOX2, SPMAP2, SPP1, SPRR1A, SRGN, SRXN1, SRY, ST3GAL6, ST6GALNAC2, ST6GALNAC5, ST8SIA4, STAC, TFR2, TFRC, THBD,
TIMP1, TLCD4, TLX3, TMEFF1, TMEM45A, TNFSF9, TNNI3, TOX4, TPH1, TPSAB1, TRDC, TWF2, TXNIP, TXNRD1, UBC, UCK2, UGDH, USP29, UTP4, VEGFA, VMN2R89, ZFP143, ZFP60, ZFP617, ZIC2

Study: GSE4330
